# Gemfibrozil_MIA PaCa-2

Organism: Homo sapiens
Source: Harmonizome dataset Tahoe Therapeutics Tahoe 100M Perturbation Atlas
Set type: drug perturbation
Association: gene-drug perturbation associations by differential expression of gene following drug perturbation
Measurement: gene expression by RNA-seq

Gemfibrozil perturbation in MIA PaCa-2 cell line (Tahoe Therapeutics)

Increased expression (100):
- DST (dystonin)
- MT2A (metallothionein 2A)
- CAPRIN2 (caprin family member 2)
- IMMP2L (inner mitochondrial membrane peptidase subunit 2)
- PLEKHA4 (pleckstrin homology domain containing A4)
- FMNL2 (formin like 2)
- ANGPTL4 (angiopoietin like 4)
- GBE1 (1,4-alpha-glucan branching enzyme 1)
- BNIP3L (BCL2 interacting protein 3 like)
- P4HA1 (prolyl 4-hydroxylase subunit alpha 1)
- NAP1L1 (nucleosome assembly protein 1 like 1)
- MT1X (metallothionein 1X)
- RAB7A (RAB7A, member RAS oncogene family)
- CD44 (CD44 molecule (IN blood group))
- MYOF (myoferlin)
- NAV2 (neuron navigator 2)
- ZDHHC14 (zDHHC palmitoyltransferase 14)
- JUN (Jun proto-oncogene, AP-1 transcription factor subunit)
- TXNIP (thioredoxin interacting protein)
- WSB1 (WD repeat and SOCS box containing 1)
- NPAS2 (neuronal PAS domain protein 2)
- UBC (ubiquitin C)
- TTC3 (tetratricopeptide repeat domain 3)
- PPP1R15A (protein phosphatase 1 regulatory subunit 15A)
- TPT1 (tumor protein, translationally-controlled 1)
- OSBPL8 (oxysterol binding protein like 8)
- DDX41 (DEAD-box helicase 41)
- RERE (arginine-glutamic acid dipeptide repeats)
- HSP90AB1 (heat shock protein 90 alpha family class B member 1)
- BIRC3 (baculoviral IAP repeat containing 3)
- SDK1 (sidekick cell adhesion molecule 1)
- MACF1 (microtubule actin crosslinking factor 1)
- KCNMA1 (potassium calcium-activated channel subfamily M alpha 1)
- ENO2 (enolase 2)
- APLP2 (amyloid beta precursor like protein 2)
- ANKRD36 (ankyrin repeat domain 36)
- EIF4A2 (eukaryotic translation initiation factor 4A2)
- PTP4A2 (protein tyrosine phosphatase 4A2)
- HSPA9 (heat shock protein family A (Hsp70) member 9)
- TM4SF1 (transmembrane 4 L six family member 1)
- DPYSL2 (dihydropyrimidinase like 2)
- NFKBIA (NFKB inhibitor alpha)
- VEGFA (vascular endothelial growth factor A)
- LYST (lysosomal trafficking regulator)
- SLK (STE20 like kinase)
- SLC38A2 (solute carrier family 38 member 2)
- DDIT4 (DNA damage inducible transcript 4)
- KMT2E (lysine methyltransferase 2E (inactive))
- HIVEP2 (HIVEP zinc finger 2)
- SEC24A (SEC24 homolog A, COPII component)
- FTL (ferritin light chain)
- PSD3 (pleckstrin and Sec7 domain containing 3)
- MT1E (metallothionein 1E)
- MGAT5 (alpha-1,6-mannosylglycoprotein 6-beta-N-acetylglucosaminyltransferase)
- B2M (beta-2-microglobulin)
- MXI1 (MAX interactor 1, dimerization protein)
- BBX (BBX high mobility group box domain containing)
- RPS3 (ribosomal protein S3)
- DNER (delta/notch like EGF repeat containing)
- RASSF8 (Ras association domain family member 8)
- RIOK3 (RIO kinase 3)
- MINDY2 (MINDY lysine 48 deubiquitinase 2)
- PCDH1 (protocadherin 1)
- EPHA4 (EPH receptor A4)
- RNMT (RNA guanine-7 methyltransferase)
- ARHGAP5 (Rho GTPase activating protein 5)
- SMG1 (SMG1 nonsense mediated mRNA decay associated PI3K related kinase)
- CSMD3 (CUB and Sushi multiple domains 3)
- ZNF292 (zinc finger protein 292)
- HILPDA (hypoxia inducible lipid droplet associated)
- SET (SET nuclear proto-oncogene)
- PACS1 (phosphofurin acidic cluster sorting protein 1)
- AGTPBP1 (ATP/GTP binding carboxypeptidase 1)
- ANKIB1 (ankyrin repeat and IBR domain containing 1)
- SMYD3 (SET and MYND domain containing 3)
- KLF6 (KLF transcription factor 6)
- ARFGEF3 (ARFGEF family member 3)
- PRKAG2 (protein kinase AMP-activated non-catalytic subunit gamma 2)
- GLS2 (glutaminase 2)
- APP (amyloid beta precursor protein)
- ZKSCAN1 (zinc finger with KRAB and SCAN domains 1)
- PLK2 (polo like kinase 2)
- PIAS2 (protein inhibitor of activated STAT 2)
- SETD5 (SET domain containing 5)
- IQGAP1 (IQ motif containing GTPase activating protein 1)
- ZSWIM6 (zinc finger SWIM-type containing 6)
- PRELID2 (PRELI domain containing 2)
- PDE10A (phosphodiesterase 10A)
- NDRG1 (N-myc downstream regulated 1)
- ACAP2 (ArfGAP with coiled-coil, ankyrin repeat and PH domains 2)
- SQSTM1 (sequestosome 1)
- SP100 (SP100 nuclear body protein)
- CDC42BPA (CDC42 binding protein kinase alpha)
- TMF1 (TATA element modulatory factor 1)
- SLC25A36 (solute carrier family 25 member 36)
- INTS6 (integrator complex subunit 6)
- PFKFB4 (6-phosphofructo-2-kinase/fructose-2,6-biphosphatase 4)
- TRIO (trio Rho guanine nucleotide exchange factor)
- ENO1 (enolase 1)
- GNGT1 (G protein subunit gamma transducin 1)

Decreased expression (100):
TXNRD1 TMSB10 VIM SLC4A7 SRGAP1 WARS1 CENPF LOC112694756 IL1RAPL1 ACTG1 TMSB4X RAI1 SMURF2 MKI67 RPL23 RPL35A SCD PYGB HSPA5 RIGI IGF2BP3 SLC20A1 RAB27B UBE2E3 AHNAK
EEF2 GAPDH SMC4 HDLBP GCNT2 DYNC1H1 DDX60L ETNK1 ZC3HAV1 RPS21 TMEM41B ZMYND8 IFIT2 DLG1 DIAPH3 SRGN CAPN2 RBM25 TRIP12 AFF4 RPS6 DPYD STAT1 HJURP GNB1
SERPINA3 FBXO34 ANLN TPX2 SPRY4 PPP2CA BCAR3 KPNB1 MYO10 RB1CC1 TOP2A FBXO11 XPO1 PRKDC ADGRG6 LUC7L2 PODXL SLC16A3 PHLDB2 TAS2R14 SMCHD1 RPL17-C18orf32 NUP153 CAPRIN1 KIF14
ANKRD17 ARHGAP29 CFDP1 ECT2 RPL5 TOP1 RTN4 PPP2R2A CAVIN1 SETX BABAM2 SCLT1 KPNA4 RPL19 MYH9 ATP2A2 VCL PHLDA1 IFIT3 FERMT1 SGO2 ZNF721 BCAS3 MAP3K14 MAP4
